Silenced gene: SLC6A15
Species: Homo sapiens
Database: CM4AI KOLF21J CRISPRi Gene Perturbation Atlas, Harmonizome

Up-regulated genes (220):
FAM81B, H3-4, AMPD1, FGFBP1, SOX30, DNMT3L, REEP1, ANGPTL5, FAM237B, NUDT18, RAD21L1, CLDN14, PMP2, ADAM7, OR51I2, AVP, CDKN2A, GPR107, PRR4, TMEM123, CD28, C1orf105, CABYR, NTRK2, KIF1A,
LCN1, HHIPL2, PTPRF, ALG1, ACKR2, ERVW-1, PPCS, CATSPER1, NUTM2D, WASHC2A, NRN1, FADS6, PLCH2, PDCL2, PRG2, F10, CACNA2D4, FAM90A26, KRT86, SPRN, TCEAL4, TBX20, MAEL, CFHR3, CSF1R,
CLRN1, HPN, OPRL1, C11orf16, BIN2, GNG8, FGF16, SLC16A11, SERPINB2, SLC25A41, SPAG8, CCR9, VWC2L, CPT2, TFCP2, PON1, MRC1, WNT8B, DRICH1, SMIM5, TSPO2, UEVLD, TPSD1, PITX2, MTFP1,
ACOX2, PPBP, AMD1, TLN1, SHD, BTK, NRSN1, EGR2, ISLR2, PLD3, PINX1, LOC128125816, C2CD4A, SLC23A1, RIN1, GFRA3, LY96, PIWIL3, PCDHB7, POF1B, AKAP14, RAB33A, DKK2, NPIPA8, TUSC3,
PTP4A1, MYO16, MORN3, STMND1, DAO, METTL18, G6PC2, NAB2, PARVB, KLHL6, BRICD5, ALDH3B1, NCCRP1, SLC22A24, ME3, STING1, NIPBL, FBRSL1, CPLANE2, TRIM50, BIRC3, MISP, ABCC11, MYOZ2, NEURL3,
NLRP5, EQTN, MYF5, CATSPERD, OTUB2, COX8C, RUNX3, CATSPERT, CHRM4, SENP1, OR13A1, CD27, OR1R1, EYA4, CHRD, TRIM15, S100B, DEFB109B, MYADML2, CATIP, PCDHA9, MC1R, SLC49A3, TSSK1B, LMOD3,
SPINK6, OR6B1, LBX2, PSCA, PLB1, FAM135B, NLRC3, HMX2, SFXN3, GNAT3, ZNF593OS, APOBEC1, PIAS1, MROH6, PEG10, STAP1, GLT6D1, STARD6, IL12RB1, CPA2, UBXN8, PCDH9, CEACAM8, WDR93, RSPH4A,
H3C13, SEZ6L, GRIN1, ASPDH, EMX2, MEIOB, RIPK3, ANKRD62, GOLGA8K, WFDC8, C10orf90, HNRNPD, GABPA, KIF19, CARD16, CD177, SERPINE1, DCDC2B, UBQLNL, CD34, GPR82, SPATA3, RTN4RL1, TMX2, USF2,
ADAT3, DNAH8, SERPINB4, ITGB7, NWD1, FCN1, SMIM35, RNASE1, MYL2, ARHGDIA, CACNA1A, DMRTB1, MOV10L1, MYO1G, CLCC1, ADAMTSL5, C16orf78, ZNF266, UGT2B15, WASF2
